Set: interleukin-10_human_PBMC_GDS4551_ligand:141
Species: Homo sapiens
Database: Enrichr library Ligand Perturbations from GEO
Study: GDS4551
Set type: genes differentially expressed after treatment with a ligand
Resource: http://www.ncbi.nlm.nih.gov/geo/

Up-regulated or higher (298):
ABHD17C, ABHD3, ABI1, ACSL1, ACTG1, ACTR3, ADA, ADAM9, ADAP2, ADGRE1, ADGRE2, ADM, AIF1, ANKS1A, AP2A2, AQP9, ARFGAP3, ARHGAP12, ARHGAP18, ARNT2, ARRDC4, ATP13A3, BASP1, BATF, BCL2A1,
BCL6, BLVRB, C1QB, C1QC, C3AR1, C3orf70, C5AR1, CARM1, CASP5, CCL18, CCL2, CCR1, CCR5, CD14, CD163, CD163L1, CD36, CD44, CD47, CD59, CD63, CDK2AP1, CDKN1A, CDKN1B, CEBPB,
CEBPD, CEMIP, CEMIP2, CFL1, CHCHD7, CHSY1, CLIC1, CLTC, CNEP1R1, COMMD8, CREM, CTSA, CTSB, CTSC, CTSL, CTSV, CTSZ, CX3CR1, CXCL1, CYBC1, CYFIP1, CYSTM1, DAB2, DBNDD2, DDAH2,
DNAJB11, DNASE2, DPH3, DRAM1, DRAM2, DSC2, DSE, DYNC1I2, EDNRB, EIF1, ENPP2, EPB41L3, F13A1, FABP5, FAM20A, FCER1G, FCGBP, FCGR1BP, FCGR1CP, FCGR2A, FCGR2B, FCGR3A, FCGR3B, FLOT1, FOS,
FPR1, FPR2, FZD5, GAL3ST4, GBGT1, GCA, GK3, GLUL, GMFB, GNA15, GNAI3, GNB2, GNG10, GNG2, GOLPH3, GPR137B, GTF3C6, H2AC6, H3-3B, H3P6, HCAR3, HCK, HEG1, HIF1A, HK3,
HMGN5, HMOX1, HPGD, HS3ST1, HSPA5, IDI1, IER2, IER3, IFI16, IFITM1, IFITM2, IFITM3, IGK, IGKC, IL10, IL10RB, IL21R, IL7R, IRF2BPL, ITGAV, JUNB, KCTD12, KLF10, KLF4, KLF6,
LAIR1, LAMP1, LAP3, LAPTM4A, LDHA, LDLRAD3, LGALS1, LGMN, LILRA1, LILRA2, LILRA3, LILRA5, LILRA6, LILRB1, LILRB2, LILRB3, LINC01002, LINC01094, LITAF, LOC100508342, LOC100510692, LPCAT1, LRRC25, LTBP2, LXN,
LY96, LYN, MAF, MAFB, MAP3K1, MAP3K8, MARCHF2, MARCKS, METRNL, MFSD1, MGAT4A, MILR1, MIR22HG, MRC1, MS4A4A, MS4A6A, MS4A7, MVP, MXD1, MYO1G, NABP1, NAMPT, NFKBIZ, NIBAN1, NPC2,
NPTN, NRP1, NTAN1, OLFML2B, PFKFB3, PFN1, PGA4, PIK3AP1, PIM1, PITPNA, PLEK, PLSCR1, PLTP, PNMA1, PPP1CB, PTPN2, PTPRC, PTTG1IP, PTX3, RAB42, RALA, RAP1B, RARRES1, RASSF4, RB1,
RBMS1, RFLNB, RGL1, RHOG, RNF13, RNF149, RTN4, RUBCNL, S100A8, S100A9, SAMSN1, SAT1, SDC2, SELENOT, SELENOW, SERPINA1, SGMS1, SGPL1, SIGLEC10, SLC16A10, SLC16A7, SLC45A4, SLCO2B1, SMCO4, SMIM3,
SMS, SNX18, SNX6, SNX9, SOCS3, SPP1, SPPL2A, STARD8, STING1, STOM, STX12, SUSD1, SYNGR2, TBC1D14, TBCA, TIGAR, TIMP1, TLNRD1, TLR1, TLR8, TM2D2, TMBIM1, TMEM176A, TNFAIP8, TNFRSF1A,
TNFRSF1B, TNIP3, TNS3, TRIB1, TUBA1A, TUBA1B, TUBA1C, TUBA3C, TUBA4A, TUBB, TUBB2A, TUBB3, TUBB4B, TUBB6, UBE2A, UCP2, UGCG, VAV1, VCAN, VSIG4, WWC3, YWHAZ, ZFP36

Down-regulated or lower (302):
ACP5, ADA2, ADAR, ADK, AHRR, ALCAM, ALDH1A1, ALDH2, ANPEP, ANXA1, APEX1, APOBEC3A, APOC1, ATP5F1A, ATP6AP2, ATP6V1B2, ATRAID, BTG1, BTN3A2, C3, CARD16, CARD9, CASP1, CAT, CCL24,
CCL3, CCL4, CCR2, CD302, CD4, CD52, CD9, CEBPA, CFD, CFP, CLEC10A, CLEC4A, CLEC4E, CLEC5A, CMPK2, COXFA4L3, CPVL, CRIM1, CSTA, CTSD, CTSS, CUTA, CXCL10, CXCL8, CYB561A3,
CYP27A1, DAPK1, DCAF6, DCANP1, DDB1, DDX60, DPEP2, DPYSL2, EEF1A1, EEF2, EID1, EIF3CL, EIF3E, EIF3H, EIF3L, ERH, ERP29, EVI2B, FAM78A, FCN1, FGL2, FLNA, FN1, FUCA1, GAPT,
GLIPR1, GLRX, GPAT3, GPNMB, GPR34, GPR68, GPR82, GPX1, GPX4, GRN, GSAP, GSTP1, GTF2IP1, HBA1, HBB, HCST, HDGF, HERC5, HK2, HLA-A, HLA-B, HLA-C, HLA-DMA, HLA-DMB, HLA-DQA1,
HLA-DQB1, HLA-DRA, HLA-DRB3, HLA-DRB5, HLA-F, HLA-G, HLA-J, HMGN2, HMGN3, ID2B, IFI44L, IFI6, IFIT1, IFIT2, IFIT3, IFNGR1, IGFLR1, IGSF6, IL10RA, IL13RA1, IL1R2, IRF2, IRF2BP2, ISG15, ITGAE,
ITGB2, ITGB2-AS1, ITM2B, JAML, KDM2B, LGALS2, LIPA, LOC100131993, LOC100133583, LOC100289333, LOC100509635, LOC100510495, LOC285628, LRRC8D, LRRK2, LSP1, LTA4H, LY6E, LYSMD2, LYZ, MAN2B1, MARCKSL1, MGLL, MGRN1, MIR1244-3,
MIR663AHG, MMP9, MPEG1, MRPS24, MS4A14, MT-CO2, MT-ND2, MT-ND4, MT2A, MX1, MX2, MXI1, MYCL, NACA, NACA4P, NAP1L1, NARS1, NBPF10, NBPF15, NCF1, NCF1C, NCF2, NCOA4, NDUFA12, NDUFA3,
NDUFB5, NFKBIA, NFXL1, NOP53, NPIPB5, OLIG1, OLR1, PABPC3, PABPC4, PARK7, PDGFC, PEBP1, PECAM1, PFDN5, PID1, PILRA, PKD1P1, PLA2G7, PLBD1, PLD3, PNRC1, PPBP, PPP1CC, PPT1, PRCP,
PSAP, PSMA6, PSMB9, PSME1, PSME2, PSTPIP2, PTAFR, PTMA, PTMAP5, PYCARD, QARS, QPCT, RAB13, RCC2, RCSD1, RGS2, RNASE1, RNASE6, RNASEK, RPL11, RPL13A, RPL13AP6, RPL15, RPL19, RPL22,
RPL23A, RPL24, RPL26, RPL27, RPL29, RPL3, RPL30, RPL32, RPL36, RPL36A, RPL4, RPL5, RPL6, RPLP0P6, RPS11, RPS13, RPS14P3, RPS16, RPS23, RPS24, RPS25, RPS26, RPS27, RPS29, RPS3A,
RPS4X, RPS8, RTN1, S100A4, SCP2, SEC22B, SERINC5, SERPINF1, SGK3, SH3BGRL3, SIDT2, SIGLEC1, SLAMF7, SLAMF8, SLC16A6, SLC25A5, SLC25A6, SLC2A6, SLC7A11, SNHG6, SNX10, SORL1, SPCS1, STARD7, STAT1,
TALDO1, TENT5A, TIPARP, TKT, TMEM138, TMEM14C, TMEM205, TMEM258, TMSB10, TNFAIP2, TNFAIP3, TNFAIP6, TNFSF13B, TOMM6, TOMM7, TOP2B, TREM2, TRIM22, TXN, TXNIP, TYROBP, UBE2L6, WARS1, XAF1, ZBED1,
ZDHHC7, ZFP36L2
